Panobinostat_NCI-H596
Homo sapiens, Harmonizome dataset Tahoe Therapeutics Tahoe 100M Perturbation Atlas

Panobinostat perturbation in NCI-H596 cell line (Tahoe Therapeutics)

Set type: drug perturbation
Association: gene-drug perturbation associations by differential expression of gene following drug perturbation
Measurement: gene expression by RNA-seq

Increased expression (100):
- HSPH1 (heat shock protein family H (Hsp110) member 1)
- H3-3B (H3.3 histone B)
- GBE1 (1,4-alpha-glucan branching enzyme 1)
- HSP90B1 (heat shock protein 90 beta family member 1)
- HIVEP3 (HIVEP zinc finger 3)
- CALN1 (calneuron 1)
- ABTB2 (ankyrin repeat and BTB domain containing 2)
- RALY (RALY heterogeneous nuclear ribonucleoprotein)
- FMN1 (formin 1)
- AKAP12 (A-kinase anchoring protein 12)
- USP9X (ubiquitin specific peptidase 9 X-linked)
- PACSIN2 (protein kinase C and casein kinase substrate in neurons 2)
- MCL1 (MCL1 apoptosis regulator, BCL2 family member)
- SQSTM1 (sequestosome 1)
- SLC20A1 (solute carrier family 20 member 1)
- MYH9 (myosin heavy chain 9)
- APP (amyloid beta precursor protein)
- PPP1R15A (protein phosphatase 1 regulatory subunit 15A)
- SND1 (staphylococcal nuclease and tudor domain containing 1)
- CXCL8 (C-X-C motif chemokine ligand 8)
- MYO10 (myosin X)
- PABPC1 (poly(A) binding protein cytoplasmic 1)
- ITGA6 (integrin subunit alpha 6)
- LPP (LIM domain containing preferred translocation partner in lipoma)
- ASAP1 (ArfGAP with SH3 domain, ankyrin repeat and PH domain 1)
- GMDS (GDP-mannose 4,6-dehydratase)
- SRPK2 (SRSF protein kinase 2)
- EGR1 (early growth response 1)
- ZSWIM6 (zinc finger SWIM-type containing 6)
- ELL2 (elongation factor for RNA polymerase II 2)
- ERRFI1 (ERBB receptor feedback inhibitor 1)
- ACSL3 (acyl-CoA synthetase long chain family member 3)
- AKAP13 (A-kinase anchoring protein 13)
- PEG10 (paternally expressed 10)
- RPS6 (ribosomal protein S6)
- IGF2R (insulin like growth factor 2 receptor)
- TFRC (transferrin receptor)
- AREG (amphiregulin)
- P4HA1 (prolyl 4-hydroxylase subunit alpha 1)
- LUC7L3 (LUC7 like 3 pre-mRNA splicing factor)
- CD46 (CD46 molecule)
- TUFT1 (tuftelin 1)
- ACAP2 (ArfGAP with coiled-coil, ankyrin repeat and PH domains 2)
- ATP2B1 (ATPase plasma membrane Ca2+ transporting 1)
- GLS2 (glutaminase 2)
- ANKHD1 (ankyrin repeat and KH domain containing 1)
- LMTK2 (lemur tail kinase 2)
- RPS8 (ribosomal protein S8)
- RANBP10 (RAN binding protein 10)
- ARID2 (AT-rich interaction domain 2)
- USP15 (ubiquitin specific peptidase 15)
- SRSF7 (serine and arginine rich splicing factor 7)
- TMSB4X (thymosin beta 4 X-linked)
- PTMA (prothymosin alpha)
- SLC38A1 (solute carrier family 38 member 1)
- SKP1 (S-phase kinase associated protein 1)
- EIF5B (eukaryotic translation initiation factor 5B)
- KTN1 (kinectin 1)
- PIBF1 (progesterone immunomodulatory binding factor 1)
- APLP2 (amyloid beta precursor like protein 2)
- MNAT1 (MNAT1 component of CDK activating kinase)
- RERE (arginine-glutamic acid dipeptide repeats)
- PTGES2 (prostaglandin E synthase 2)
- SPAG9 (sperm associated antigen 9)
- THSD4 (thrombospondin type 1 domain containing 4)
- RLF (RLF zinc finger)
- CCDC88A (coiled-coil and HOOK domain protein 88A)
- EIF3A (eukaryotic translation initiation factor 3 subunit A)
- HSPA1B (heat shock protein family A (Hsp70) member 1B)
- ANXA2 (annexin A2)
- HSPA5 (heat shock protein family A (Hsp70) member 5)
- HMGA1 (high mobility group AT-hook 1)
- SSBP2 (single stranded DNA binding protein 2)
- EZR (ezrin)
- HYCC1 (hyccin PI4KA lipid kinase complex subunit 1)
- PTPN1 (protein tyrosine phosphatase non-receptor type 1)
- PICALM (phosphatidylinositol binding clathrin assembly protein)
- ATF6 (activating transcription factor 6)
- HNRNPA2B1 (heterogeneous nuclear ribonucleoprotein A2/B1)
- TTC3 (tetratricopeptide repeat domain 3)
- ZFAND3 (zinc finger AN1-type containing 3)
- ANKRD11 (ankyrin repeat domain 11)
- ACTG1 (actin gamma 1)
- ARHGAP26 (Rho GTPase activating protein 26)
- ATG5 (autophagy related 5)
- PPP3CA (protein phosphatase 3 catalytic subunit alpha)
- EGFR (epidermal growth factor receptor)
- VGF (VGF nerve growth factor inducible)
- NAMPT (nicotinamide phosphoribosyltransferase)
- ANKRD12 (ankyrin repeat domain 12)
- SRRM2 (serine/arginine repetitive matrix 2)
- EML4 (EMAP like 4)
- CSNK1A1 (casein kinase 1 alpha 1)
- KANSL1 (KAT8 regulatory NSL complex subunit 1)
- NRG1 (neuregulin 1)
- ROBO1 (roundabout guidance receptor 1)
- TMSB10 (thymosin beta 10)
- SERPINE1 (serpin family E member 1)
- P4HB (prolyl 4-hydroxylase subunit beta)
- PRKCA (protein kinase C alpha)

Decreased expression (70):
CD55, EXT1, ERO1A, PDE10A, HDLBP, TPT1, ZNF292, EFNA5, PRRC2C, UBE2D3, PDE4D, GOLGA4, PSD3, KIF5B, ASPH, VIM, LOC102724023, SLC2A3, DSCAM, MYCBP2, ITCH, RICTOR, RBM39, PKM, FTL,
ALCAM, FNDC3A, LMO7, VCL, MACF1, FN1, TBC1D5, TXNIP, RPL26, SYT1, RBM25, DCBLD2, AGAP1, IMMP2L, HSP90AA1, IQGAP1, HNRNPU, YWHAZ, SMG1, DOCK4, NAP1L1, NALF1, ARID4B, RPLP1, CANX,
CALR, FNDC3B, PGK1, TBC1D8, LMNA, TRIO, RBPJ, VMP1, MORF4L2, RAB7A, FLNB, MCTP1, MT2A, JMJD1C, DST, ITGB1, ENO1, IGF2, SLTM, RTN4
